ELMO1
Homo sapiens, Harmonizome dataset LINCS L1000 CMAP CRISPR Knockout Consensus Signatures

engulfment and cell motility 1. This gene encodes a member of the engulfment and cell motility protein family. These proteins interact with dedicator of cytokinesis proteins to promote phagocytosis and cell migration. Increased expression of this gene and dedicator of cytokinesis 1 may promote glioma cell invasion, and single nucleotide polymorphisms in this gene may be associated with diabetic nephropathy. Alternative splicing results in multiple transcript variants. [provided by RefSeq, Aug 2013] (NCBI Entrez Gene Database, 9844)

Link: https://ncbi.nlm.nih.gov/gene/9844
Set type: gene perturbation
Association: gene-gene associations by differential expression of gene A following perturbation of gene B
Measurement: gene expression by L1000 assay

Increased expression (250):
SSBP2, HBB, HOPX, FABP1, SPARC, CXCL14, CFI, METRN, PRDX2, FEZ1, TMT1A, MT1E, NPTX2, IDH2, IGFBP2, TFPI, GSTA4, SRGN, MAGED1, CEACAM5, POLE2, TSPAN7, PTPRZ1, DCXR, FZD6,
RCN2, TMEM100, NID1, SELENOP, LGALS13, LCP1, CD93, LSM5, CEBPA, OLFM4, CETN2, MGP, SORL1, LAPTM5, CPE, ST6GAL1, ACAT2, SDC2, F2RL1, SMC1A, DPYSL3, COPS4, ATP10B, MAOA, IFT57,
ALDOC, DEFB1, SKIC8, NRN1, IMPA2, SPTSSA, GLO1, CD200, LYZ, HADHA, TIMM17B, CHRDL1, KRT1, CDCA4, SPON1, LYVE1, STAT3, ESD, CCDC47, MPZL2, PXMP2, CCND2, KCTD12, SEC23A, RAD23B,
IFITM1, GET1, LAMC1, SLC25A15, C7, CDC42, HSDL2, PLA2G2A, BARD1, THYN1, CEP15, LAGE3, EMP2, EAPP, HSBP1, FLRT3, ANPEP, IFI16, COX7B, ARG2, LANCL1, TUBA1A, ERLIN2, CARMIL1, LAMP3,
GPA33, FBXO21, SLIT2, GINS2, PTPRN2, SELENBP1, SCNN1A, MYH10, STOM, GRAMD1C, B3GNT1, SRPX, MT1HL1, ASH2L, ELOVL2, ARHGAP29, ACAT1, C4BPA, TMEM50B, LAMA4, TMEM106B, DDX11, DCHS1, LMO3, DLAT,
ADGRG6, NFIB, PCCA, NCAPD3, HIGD1A, COQ2, CLIC5, CDKN1B, PLAT, ALDH1A3, HMGB3, NDUFS4, CLCA1, SYNE2, ADIRF, GPM6B, PSMD10, TSPAN13, DPYD, CAPZA2, MT1H, FKBP1B, ATP5MC3, NUCKS1, IL13RA2,
FGFR3, FAM3C, LPAR6, CLDN5, FOXF1, PEX3, IDE, NLGN4X, GABARAPL2, HAT1, SCRG1, CD53, ARID4A, CDC7, TUBB2B, ATRAID, PCSK1N, HPF1, NSG1, SALL2, IGFBP5, SLC5A6, ARL3, NDNF, VBP1,
AZF1, ADK, KRCC1, LMNB1, KRT2, NUDT11, NIPSNAP2, PRKD3, ITIH5, RBM3, PDIA3, PRKRA, LMO2, PLSCR4, ECI2, TIMM8B, DLST, RAB20, MAB21L2, CRIP2, FGFR1, TFDP1, DEFA5, SUCLG1, NUP37,
FKBP5, NDUFS1, MT2A, SYBU, TMX4, ALDH1A2, ADGRL2, ATP5PD, LEPR, PBK, SDHD, FKBP10, FABP5, PCYOX1L, ICAM2, COLEC12, CCNG1, SPINK5, PQBP1, TXNDC9, PPA2, UQCRC2, TYRP1, DYNLT1, NME4,
COMMD10, MRTFB, DLD, CEL, CYP2B6, GEMIN2, MDFIC, CBR3, UBR7, SFRP1, ID4, KIFC1, SPARCL1, SCGB1A1, RARRES2, ASF1A, SCAMP1, MMP16, FAR2, LEF1, NMU, RPA3, DMAC2L, SAP30, APOO

Decreased expression (248):
KRT7, CHAC1, HSPA1A, FTH1, STC2, GADD45A, KYNU, STXBP2, SPRED2, RRS1, PPP1R15A, SERPINB2, MAP7, HSPA6, DNAJB2, ASNS, PLAAT3, CST1, FNDC3B, PHLDA2, MICAL2, HMOX1, AMDHD2, DEPTOR, MLPH,
PRTN3, PLK2, CITED2, TIMM22, PLPP2, CCN3, KDM5D, KRT14, ARPP19, GABRP, TCIRG1, VEGFA, JUNB, SLC38A1, TGFA, TUFT1, CKM, TTN, MITF, SLC7A5, BSG, ACTA1, AKAP9, MBL2, VLDLR,
PDE4DIP, EGR1, MUC5B, HOMER3, NPIPB3, CRISP3, TNFAIP2, PFKP, ACTN1, SLC7A11, PILRB, PIK3CB, SLC3A2, CAPN3, SCGB2A1, AZU1, MYRF, TXLNA, H2BC12, MCM2, BIK, IFRD1, CRYAB, ATF4, ITGB4,
CAMTA2, CDKN1A, LYST, SOD2, YBX3, RELB, MYC, PLAUR, EIF1AY, TLN1, MVP, DDX3Y, DGKZ, LTF, EPS8L2, CYP24A1, YTHDF1, CEBPB, SPATA20, IL11, TIPARP, ADM, FAM117A, YARS1, HSPH1,
AMOTL2, GOLGA8A, JMJD6, IL32, H2BC5, SFRP4, NUPR1, DDIT3, MYH9, WARS1, MYBPC1, SMG7, SULT1C2, LBH, USP3, RRAGD, SNAI2, KLHL41, SQSTM1, DNAJC2, PITX1, PDZK1IP1, CXCL5, MYBPC2, TGFB1,
CTSD, DMXL2, COL9A2, SIRPA, TPSAB1, INPP4B, GALNT14, TFF2, PPM1H, KRT17, SHTN1, GSDME, CDC34, PLXND1, STK26, HDAC9, EFHD2, SIRT7, TNNC1, COG7, SAT1, BHLHE41, AP5Z1, IER5, TNIP1,
NEAT1, KRT81, CXCL9, ITGAM, ELANE, MYL2, GLA, RSRC2, AZGP1, AKR1B1, ADO, BASP1, TAX1BP3, SLC4A2, SCGB1D2, INHBA, PRKCSH, CD37, RABGGTB, MB, USP9Y, GATAD1, ZNF394, SPAG1, HGS,
QSOX1, PRKCD, PKN1, BTF3P11, DMPK, PDLIM5, ARID1A, EIF6, FOSB, LSR, AP1M2, RBM34, SMURF1, ADGRE5, TNNT1, AMIGO2, ABCC3, KDM6B, PRKRIP1, ELF4, FOSL2, TFF1, SPINT1, TPM2, IGF2R,
MYOF, PTK2B, SRRT, DUSP10, PKD1P1, E2F2, SLC25A36, CYBA, PIEZO2, COMP, EPHA2, PLAU, TLK2, FAIM, ARHGEF2, KRT19, CCDC86, MYL1, CX3CR1, KLF2, CST4, TYMP, PSCA, SENP6, ARHGAP22,
MAD1L1, TXNRD1, ZBTB35, VNN1, STX1A, LYN, IDO1, LGALS2, RNF220, TULP4, FSTL3, FOSL1, RTN3, NXF1, SLC25A13, PTER, P3H2, EYA2, SLC38A6, SRC, PRSS21, ZNF91, DAB2
